CRCGN017_MCF10A.WT.HP_24H:I10
Homo sapiens, Harmonizome dataset Carcinogenome Chemical Perturbation Carcinogenicity Signatures

promethazine 100.8 um perturbation at 24 h in MCF10A.WT.HP (Carcinogenome)

Set type: small molecule perturbation
Association: gene-small molecule perturbation associations by differential expression of gene following small molecule perturbation
Measurement: gene expression by L1000 assay

Increased expression (1000):
HMOX1, FOXO4, ABCC5, AARS1, GFPT1, WIF1, SPAG4, POLD4, SLC37A4, MTHFD2, DNAJB2, NANOS3, KLHL21, WIPI1, NUCB2, RAP1GAP, TXNRD1, ABHD4, GLRX, VAT1, LOC128125814, P2RX4, SYNGR3, ARHGEF2, SQSTM1,
ARCN1, SLC3A2, RELB, ANO10, P4HA2, STX1A, LRP10, CCDC92, CDPF1, GRB10, STXBP1, SQOR, PLS1, HYOU1, DYNLT3, FICD, UGDH, TSC1, NUPR1, SLC1A4, PGPEP1, RPN1, RALA, DYRK3, TIMP2,
MMAB, ACAA1, AGR2, FYN, UBE4A, ATF3, CTSL, HINFP, STAT5B, HECTD3, RRAGC, ANO1, STT3A, FBXO7, LIN37, CD55, PHGDH, TRAM2, EDEM1, GCNT3, SUPV3L1, CYP27A1, PPFIBP2, ERBB3, GID4,
TRAK2, CCNA1, MMP1, COPG1, NPC1, PLEKHM2, CIRSR, DNAJB9, KCTD5, NLRP4, YIPF3, TBPL1, VAV3, GARS1, PDXDC1, MAP1LC3B, GAREM1, ATF4, ATF6, FAM114A1, HDLBP, TNIP1, TUFT1, STX4, ST6GALNAC2,
GPR137B, B3GNT3, PMAIP1, IKBKE, ADGRE5, EEIG1, RNF103, SLC2A10, MACO1, TMUB2, HLA-E, PIGV, HS1BP3, STXBP2, ZRSR2, SLC67A1, SERTAD3, KIF13B, KLF1, CARS1, MGLL, GABARAPL1, TMBIM1, TBC1D8B, FBLN2,
HABP4, ATG2B, VPS11, ALAS2, BSDC1, VPS8, DHRS3, DDX10, TMEM140, ROPN1B, LGALS4, SEC31A, AGPAT4, CCPG1, TERF2IP, KCNK1, ADGRG1, TRIB3, PARP6, ZW10, IFRD1, CEBPG, ZC3H12A, UPP1, KIAA0513,
RAB9A, CDKN1C, CYP2C18, ARMCX3, MARF1, MXI1, CTSA, KIFC3, RNF19B, PPP2R5B, CHIC2, AOC1, TMEM59, PCK2, RHOF, TALDO1, ACTMAP, C6orf89, EMC3, OLFML2B, DUSP8, SIRT1, SIL1, ZFP36, FZD7,
GBA1, ARHGEF18, TIPARP, SEC24A, MAFG, NFE2L1, FHL2, TM4SF5, CDC34, KLF4, LOC114841035, DDX43, ALDH8A1, ISG20, PDE1A, CEMIP2, DKKL1, FZD10, LYPLA1-TCEA1, KBTBD2, FEM1C, IER3, BBC3, STK38, NXF2B,
SLC49A3, HYI, PLPP3, KLF11, HSD17B2, VNN1, HMGCS2, XYLT1, RNF13, PPIB, MCOLN1, EPS8, NR1H3, RAB8B, RIOK3, ATP9A, PRSS3, PRSS8, DUSP5, CSRNP2, LOC105379278, CTSK, OPTN, SLC36A1, GMPPA,
SERPINB1, NKAPD1, RETREG2, CLDN4, LOC122539214, RIPK1, TRPV2, SLC35D2, NMRK1, SLC38A12, ATOSB, GCC1, CUEDC1, BRAF, SLC6A16, HMGCL, SLC4A1, OSGIN1, LHFPL2, SPSB3, GOLGB1, TESC, MED13, RAP1B, SDCBP,
WFS1, HDAC5, MTMR11, MYLK, HSD17B3, HAO2, WBP1L, XPOT, VPS37C, ALAS1, TSG101, ZBTB10, SLC28A3, CRISPLD2, OSBP, RAP2A, ARL14, SEL1L, DDX5, FAM50A, NNMT, STAU1, VSIG2, ZNF165, PRM2,
PLEKHS1, TTC17, AHSP, NCOA3, A1CF, TLE1, SLC7A11, MMP24-AS1-EDEM2, LCN2, AQP5, ECH1, ATP6V1H, IGFBP3, KCMF1, TM4SF4, SLC39A14, DNAJC13, KLK1, CHST11, MKRN1, ATG101, STX5, RMC1, B4GALT4, MYO5A,
CAMTA1, ZCCHC24, PINK1, BTG1, COL1A1, IRF6, SLC7A9, CHAC1, FBXW4, PPM1D, COPB1, AHNAK, PPP1R15A, ZNF217, TSPAN5, TBC1D1, SHMT2, NFKB2, CYP11B2, H1-0, MLPH, SEC24C, CYP2C9, CYB5R2, MUC13,
ARHGAP32, PYCR1, STK10, MYH9, SLC7A7, HERPUD1, SLC38A2, CTDSP2, BPGM, TGIF1, NFKBIA, TOP6BL, PNRC1, UGGT2, JOSD1, AP1G1, ARSL, PROZ, KLF7, ASNS, CPQ, PRDM4, PDCD4, XPNPEP2, OSBPL2,
CLK3, MARCHF8, VAMP8, H2AC19, SLC12A6, UNC5B, PSPC1, ALDOB, CNNM2, CYP27B1, KLHDC2, GYPC, SMG9, CDK2AP2, PHF1, BLVRB, SLAMF7, EYA2, SAP130, SERTAD2, PLAUR, SARS1, EIF2D, SLC50A1, SEMA6A,
KHNYN, ARL4A, RABGEF1, SLC2A2, GOLGA4, RAB29, NOP53, SH2D4A, TRPV4, KLF6, SHCBP1L, SHISAL1, TICAM1, GREM1, NDRG1, PIK3IP1, DRAM1, TBC1D17, GOLGA1, ZNF688, PLEKHF1, JUN, EPB42, EIF1, COBL,
UGT2B4, RRAGD, RTN4, PRKACG, JUND, CFAP44, PLIN2, STBD1, FOXO3, GOLT1A, PHF21A, LEFTY1, TRIM49D2, MOSPD2, CTAGE8, RUSC2, SMR3B, P4HB, BSCL2, PRSS58, GTPBP2, JHY, PIWIL1, OSTF1, SPTBN5,
AVPI1, KLF2, DMTN, FBP1, CLDN10, INHBE, DPP8, MNX1, ANKRD12, SOX9, GBP2, RNF39, MZB1, ALAD, ELF5, MAFF, SEC62, PJA2, PI4K2A, MYO1D, CEBPE, SIK2, BAMBI, SLC17A5, RHBDF1,
TSC22D3, ENTPD3, PXDC1, CALCOCO1, HBP1, WHRN, SULT1C4, KLF3, TNFRSF14, SPINT1, SGF29, GAL3ST1, OSER1, CLIP3, APH1B, NIBAN1, CTF1, THBS2, POU2AF1, CD2AP, SLC33A1, DENND10, TSHZ2, EIF2AK3, MYOG,
ST3GAL1, CLIP2, WIPF2, CCSER2, DUSP10, CUX1, TPCN1, PTEN, NRBF2, CTSF, UBQLN2, LARP6, STX18, RNPEPL1, TMCC2, LMBR1L, TOM1, HHLA2, RHCE, SARAF, OSBPL3, CES3, SPSB1, SLC38A7, AADAC,
MAP4K4, SLC37A1, SIRT2, YPEL5, ANXA13, PLEKHA5, ICAM1, COLEC11, MAPK6, ADAMTS5, HSPA5, AMIGO2, MANBA, TACC1, ARL8B, GSTA1, ANKRD10, SIK3, PBLD, GYPE, PSORS1C1, ANG, PDZK1IP1, CDC16, TRIM62,
TES, CSGALNACT2, DLX5, CELA2B, CST1, SLC35B1, EPHX1, OXT, UFM1, H2BC12, CDK5RAP3, ERCC5, PLXNC1, TAOK3, H2AC6, TFF1, DYNC1LI2, TMEM176B, CCIN, CYP2E1, SMURF1, BDKRB2, CYP4F3, LMF1, SPATA2L,
ZDHHC7, CEBPD, SAR1A, SEC24D, USH1C, GSDMB, GAPDHS, NDE1, FABP3, CDCP1, DCTN1, MAPK8, SPTAN1, IER5, ABCG1, NAT8, KAT2B, CHRM3, CD82, OARD1, PAIP2B, THEMIS2, GPRC5D, RASGRP3, TRADD,
ADIPOR1, TM4SF20, TNFRSF17, HIVEP2, ATG13, CEP112, KCTD7, SHARPIN, RHOG, GABARAP, VAC14, SPRR3, ADGRD2, TCN2, TRIM8, DIRAS2, WIPI2, BIRC3, MFAP5, KMT5A, DNAJC17, GPX2, ERBIN, LPIN2, NT5E,
SPON2, BRWD1, RNF24, TESK2, MED8, USO1, IL11, CCNDBP1, SLC31A2, ZFYVE26, RETN, SNX19, CALU, UGT1A8, APOL6, IL36RN, KIF3B, AFTPH, SLC43A1, CUBN, TRIB1, DSG3, IL1RAPL1, ZNF506, GC,
DPP4, KLK14, ITGBL1, EMILIN1, CDHR5, TRPS1, HECA, CXCL2, IGF2R, TRPV5, SCTR, CRISP2, LRRC15, CRISP3, DAAM1, MAP2K5, CDHR2, CELSR3, SLC9A5, HTATIP2, ADAM2, ATP6V0A1, MTRF1, RCN3, SLC2A1,
STAT2, H2BC5, ARHGAP12, MSANTD2, FKBP11, FUT3, YY1AP1, BBOF1, CUL4B, CYP3A5, TCF15, THBS3, SLC13A1, MARCHF2, DDIT4, ADAMTS2, ORAI3, CST2, USP3, MTCH1, PRSS22, EXPH5, ABCA5, IFT20, WIPF1,
BHMT, JCHAIN, MPO, NMNAT2, IFT88, CTRL, VILL, RCE1, TFF2, SWAP70, CALHM2, ARID4B, VPS26A, GYPB, CAPN11, TENT5C, SLC25A28, RBM4B, KLHL24, MARS1, IL17RA, TESK1, PHLDA3, PRKCSH, TVP23B,
NFRKB, LDHAL6B, CATSPERB, PRKCG, MTMR4, CTSB, PLG, ETFDH, ST14, EFNA1, COL5A1, RAP2B, NFE2, TRIP4, PPP2R5A, MUC3B, GRAMD1C, DNMBP, UBXN6, DOCK9, RUNDC3A, ZNF202, PRSS2, LPO, NXPH3,
C1R, CELF3, PLGLB2, ZBTB7B, KEAP1, OTC, FTL, HBG1, SPAG9, GATM, SH3BP5, ZFPM2, CEACAM4, CXCL12, AMN, ELOVL1, NHLH1, PIP4K2A, GSR, KLF9, GJB1, EI24, FUT6, UGT8, EIF1B,
DIXDC1, COPZ2, HMBOX1, USP47, CYP26A1, LRRC32, RNF10, RNF187, APOBEC3F, SLC25A20, SRPK3, MINAR1, SOX10, SLC5A1, OS9, NOTCH1, BCAS3, PLPP2, CACFD1, USP6NL, CLTCL1, RTCA, RPS25, FXYD2, EFL1,
LOC122526780, CELA3B, KCTD2, NAGK, UBQLN3, CAMTA2, FAXDC2, PGAP6, PIP5K1C, ATP6V0D1, ABLIM3, RNASE4, MAP3K3, NKX3-2, INPP5K, MS4A3, TFE3, RBMXL2, ARHGAP24, KMT2A, PIGA, SLC17A3, TAF12, CCL22, NLRX1,
CEP164, SLC22A11, TFF3, ATG2A, EIF3A, KIF21B, ATG7, ACVR1, STC2, GAGE8, SUCO, ITGA9, BCAS1, MYL4, SDC4, RAB1A, SOX30, APOBEC1, RASL11B, MAP4, PABPC4, B3GALT5, AVEN, VSTM4, PDGFRB,
GRK4, MAN2A1, ZNF354A, KDELR3, INS, TP53BP2, ANXA10, PNPLA2, CELA2A, HGD, GALNS, SCN1B, PSEN1, TXLNA, DCN, MS4A5, KCNK10, NBR1, HPS1, VPS37B, DENND5A, TMEM176A, RAB11FIP5, RNF220, WDR19,
CGRRF1, FTH1, SHANK2, LRRK1, IRF1, ELMO1, TCIRG1, SERINC5, SPINK1, CSPP1, LDHC, TNFSF9, PLEKHO2, PGM3, LAX1, PNLIP, ZNF23, DEFB1, TMBIM6, MOBP, ZBTB48, UPK1A, ATP2A3, OSBPL9, SPTBN4,
VPS13B, PIM2, HSPG2, CDA, MKNK1, PARVA, CTRB1, TMEM94, ZCCHC14, ZNF365, ARFGEF2, ALDH6A1, MAT1A, INAVA, SETD5, PGK2, CYBA, H2BC4, ANGPTL3, INSIG2, SFRP4, CPA2, APBB1, BPNT1, ALG9,
KHDC4, AP5Z1, SSR2, LETMD1, GATA2, CNKSR3, GJC2, DNASE2B, DCHS1, MVD, C1S, H1-2, EZH1, MMP3, RB1CC1, EPAS1, TAGLN, TSC22D2, VCPIP1, LRRTM2, CDADC1, MICALL2, GALK2, PERP, GGTLC1,
FNDC11, APPBP2, TNFSF12, IGSF3, THBS4, RABAC1, CRAT, ITFG1, TAX1BP1, IL2RG, ITGAV, TNIK, ANKRD44, UPF3B, UPK1B, TCP11, CLCN7, AGTR2, WLS, COL5A2, SERINC1, PTGIS, FGD6, TNFAIP6, CPA1,
PLA2G15, RBM6, SLC6A9, HIC1, CORO1B, ITGB5, AIFM2, FDX1, PABPC3, FLCN, ELF3, OFD1, MOGAT3, ITCH, AKR1C1, COLGALT2, MANF, FIS1, CXCR5, CLDN7, PCDHA10, GOLGA3, OPLAH, ARID3A, KDM4C,
PHKG2, PUS3, DNASE2, TBC1D12, SPATA7, CAVIN3, TRIM31, STK32B, GRAP2, SLF2, SSH3, SPTA1, TOX3, SNX6, TNP1, MGST3, ITGA5, TMPRSS11E, EXOC2, PCK1, FAT2, UBE4B, CSRNP3, CASK, G6PC1

Decreased expression (1000):
C1QBP, UQCR10, CCT5, FABP5, LDHD, POLE2, PCNA, PFN1, TXNDC9, PARP1, DCK, HDAC2, TMEM109, PCCB, ISOC1, MCM3, AKT1, MYC, OXCT1, EBNA1BP2, CRYZ, STMN1, ELAC2, CDC20, SDHAF3,
POLR2K, TSPAN6, MYCBP, TRIP13, TARBP1, TRAP1, VRK1, GTF2A2, TCERG1, WDR77, CDK1, BZW2, MAPKAPK3, PYGL, G3BP1, NDUFA9, TSEN2, PDSS1, SKIC8, CDK4, SLC5A6, TIMM9, PGAM4, CYCS, ADRB2,
MAD2L1, RUVBL1, MRPL19, TMEM177, COA4, PFAS, CD320, ABCE1, DTL, NME1, CCNA2, IARS2, NCAPG2, PSMG1, KIF20A, BLCAP, NDUFB6, MCM10, HS2ST1, MYBL2, DECR1, VBP1, MCM6, UCHL5, MRPL12,
AGPAT5, SLC25A46, TUBB6, POLR3K, NAA10, FASTKD3, SRSF2, HSPE1, PCBD1, WDR3, ITGAE, LSM5, MOCS2, NUP205, GINS2, CISD1, CCNB2, TOP2A, NIPSNAP1, PPP1R8, PEX3, GYS1, HEATR3, FPGS, RPP40,
UBE3C, MLLT11, SUV39H1, KIF14, RAD51AP1, WDR12, POLR1A, HSD17B10, TMEM168, PSIP1, FXN, CLNS1A, NLRP2B, PFN2, SNRPE, UBR7, MRTO4, MRPL16, RFC3, COX16, MRPS2, SNU13, MRPS27, GEMIN2, DNM1L,
LBR, ALG8, SIGMAR1, B4GAT1, HACD3, SNRPD2, RPIA, RPRD1A, LCMT2, FKBP3, NARS2, PIMREG, CCDC86, EMC8, HNRNPR, NOP16, APOO, SUMO4, CTNNAL1, SHCBP1, CDCA4, UNC119B, COMMD10, NUP133, PRMT3,
PCLAF, SPTSSA, DBR1, ECD, MRPL3, UBE2NL, OXA1L, ATP5MC1, ELOVL6, G6PC3, NAT10, ERH, PGRMC1, DHFR, DLGAP5, CENPX, RPA3, TMX1, RPE, SPDL1, EEF1E1, STOML2, PHKB, ORC6, TSEN34,
NOLC1, NIP7, SNRNP25, MRPL35, GNG10, RIOX1, ZDHHC6, SUB1, PSME3, FAM216A, HIKESHI, HAUS7, MIS18A, POLD2, AURKB, THAP12, HNRNPA3, KIF11, UNG, PDCD6, IDH3A, DEXI, NDUFB3, UBP1, SDHB,
OSGEPL1, ALDH7A1, DSCC1, SPC25, LYRM4, KANSL1, HMGN4, TK1, DUS1L, PHKA1, SNRPF, IPO4, RABL6, EIPR1, GEMIN6, AHSA1, HPRT1, FEN1, SRSF3, TMEM126B, NUBPL, PYCR3, PAICS, SNRPD3, LRRC41,
CSTF3, BRCC3, DDX46, BIRC5, CBY1, ANAPC1, IGFBP7, PRPF4, MAK16, PSMA3, SRSF7, LSM2, RUVBL2, TUBA1B, DNPH1, BCS1L, PRMT1, LSM6, NDUFB2, FAM20B, URB2, XRCC5, GTPBP8, UXT, ITGB3BP,
GCSH, EIF4A3, DEK, PSMA4, RAN, SLC25A11, PTCD3, PWP2, SNRPA, ATP5MC3, RPL39L, SLIRP, ABHD10, ACOD1, QRSL1, MSMO1, BAHCC1, DCTPP1, MRS2, PPID, GINS1, DMAC2L, ZWINT, SNX7, RPL26L1,
SLC25A32, ADI1, LPCAT1, RRS1, PAFAH1B3, SUPT16H, MRPL39, FN3KRP, SPPL2A, MCMBP, TMEM14A, B9D1, WDR73, GNAI1, ADNP, HMGB3, PTPN13, CACYBP, MRPL33, EXO1, BID, HSPA14, SLC25A10, TASOR2, IRF3,
NUSAP1, PUM3, POLA2, MCAT, HEMK2, GINS3, CHRNA5, MRPL17, HOXA10, NDUFA7, TMX2, CENPM, NME4, UBE2G2, FKTN, GTPBP3, METTL8, RXYLT1, COMMD8, PSMD2, UBE2N, HAT1, CGREF1, TFAM, SLC35F2,
NTAQ1, PRMT5, MTPAP, ATXN10, ACTL6A, RMI1, POLE3, NHP2, EIF4E, TFB2M, MRPS7, POLR2G, NAE1, CAAP1, SLC27A5, TTC19, MCCC2, FKBP1A, LSM3, PPA2, COL4A1, NUP85, CDK2, PIK3R4, CBX3,
NT5DC2, LMNB1, GCFC2, PAGR1, MYBBP1A, NIPSNAP2, SAE1, ENY2, UQCRC2, LAPTM4B, NUP54, HNRNPAB, POLR2D, TOMM22, TIMM23, WDHD1, ZNF32, SLC25A12, ADAMTS3, LRIG1, ATAD2, MRPS30, POLR1F, ERCC6L, NDUFS6,
CENPN, NPY, FBXO5, AP5M1, DSN1, CPVL, CABIN1, MRPS14, IFRD2, OIP5, ELAVL1, STARD7, CKLF-CMTM1, GART, SKP1, ATG5, TMCO1, TSPAN3, TMEM267, CDC45, ZNF226, PAXIP1, MRPS16, DUT, SORD,
GRSF1, HADH, LETM1, ORC4, RPS10, WDR18, DNMT1, CDK6, NDUFAF4, MRPL42, AGK, ASF1A, COASY, RTL10, RNPS1, DNAJA3, ABCA3, ZMYND11, MTRR, PA2G4, TRIM32, NIF3L1, GLRX5, ATP5PB, TMEM185B,
CDC123, ADSL, UBE2C, PARPBP, TMEM33, NXT1, PBK, ERBB2, HDGFL3, DHX29, ORC3, MSL1, LMAN2L, ADPGK, ECHDC1, ZNF146, TEFM, TUSC3, CCT6A, RRN3, FJX1, SRP9, FAH, FANCI, SNRPN,
TFDP1, DNAJC15, PITRM1, ZNF551, SDHC, HOXA5, CENPS-CORT, BRCA1, FIRRM, MCM5, YARS2, PSMD1, PMS1, COPS4, HNRNPUL1, POLR3F, POLR2L, TRMT5, MTHFD1, POLR2F, TIMM10B, COQ2, POP5, GPAA1, TRA2B,
CDC7, ZBTB24, NETO2, GPS1, MBIP, SIVA1, ACADM, NEDD8, CETN2, NAA15, POLR1G, HOXA10-HOXA9, NOL11, TSPAN4, APEH, ICE2, CIAO1, IL13RA2, PUF60, NABP2, SMARCD3, MRPL34, NAALAD2, URI1, TIMM17A,
TMEM14B, RSU1, FASTKD1, EMC6, CCT7, PDHB, ARPC5, PKIA, TTI1, ANAPC15, DTYMK, LGALS3BP, NNT, HOXD11, ARHGDIB, ANP32E, TP53RK, KLK5, TCEAL1, LDHB, ATP5PF, POLD1, RPS18, FASN, DKC1,
PRUNE1, TRIM28, SNRPG, RRP15, RPS6KA4, EMC1, ACYP1, MPHOSPH9, VDAC3, NDUFS3, BARD1, DHX9, TRMT11, TIMM8A, PNPO, NASP, FUS, NUP210, ANP32A, F3, PUS7, ABHD14A, TIPRL, RPL41, TIGAR,
CCT8, RCAN2, RPL23A, PNO1, CBX1, UTP20, MGST2, SNRPA1, TTK, ASF1B, RBM12, CCNC, MDH1, NDUFA6, TM2D3, NCS1, KIF18B, SHPK, SGSH, RNPEP, ITGB1BP1, NCAPH, FTO, MANEA, MED28,
SUMF2, SRSF10, PES1, PSMA5, DGKH, TIMM13, CENPA, COQ3, XRCC6, SCARB1, GTF2H5, NSMAF, DARS2, TEDC2, EVL, NIT2, NPR2, CLPP, EAPP, EPB41L2, AMACR, ADGRA3, CTSC, MRPS11, SNRPC,
RPS21, SNRPB, HACD2, HJURP, NUDT6, SPAG16, ENTR1, CAMK1, GPHN, TMEM186, BANF1, RPS3A, GRPEL1, CHMP6, TUBA1C, EEF1A1, HARS1, FOXRED2, RBMX, TBC1D16, TPGS1, VANGL1, ACSL3, TAF9B, CHAF1A,
SESN1, WDCP, RFC5, PPM1G, TRMT61B, NDUFS4, NUDT1, NCKAP1, TOMM34, PPP2R1A, RPL17-C18orf32, SCG2, SETMAR, LDAH, PXMP4, CYREN, NUP93, RRM2, NUDT15, NCBP2, NDUFB5, PSMD14, SRMS, CDC6, NDUFA8,
TUSC2, HNRNPA0, NEIL3, MTG1, AAMP, THAP1, ITPA, EMC9, EXOSC4, CBR1, LOC124905557, SMYD3, SEPTIN7, SLC66A2, SEPHS1, PYDC1, LARS2, HACD1, GEMIN4, CAV1, PTGES3, POLA1, SCML1, ZNHIT3, ELOC,
BTBD1, NSA2, TIMM10, MRPL9, DCTN5, RLIG1, MOB4, MCTS1, ATP1B1, TFB1M, NOL8, SUMO2, BRIX1, THOC7, KLHL26, RTCB, XPO1, HMGN3, SERBP1, RLN2, BCLAF1, RAD54L, DUOX1, TIMM8B, SYPL1,
ACACA, DNAJA1, CHAF1B, MOAP1, CA9, MRPL58, MRPL46, NEK4, METTL16, ATP5F1C, IPO9, ATP5PO, CBFB, DCTD, PRKDC, SNRNP40, MRPL20, NISCH, UCK2, GFUS, ZNF22, PRPF18, PSMA6, CASC3, RFC2,
TSPYL5, RPL29, QTRT1, LAGE3, PCDHB12, BOP1, CFAP20, CRIPT, SEMA4D, MAIP1, WWC1, SYBU, COPS8, ADH5, IDE, SGCB, PHF2, PRAMEF26, UBA3, BBS4, POLK, POLG2, MRPL4, EEF2KMT, NUP160,
U2AF2, SELENOF, ID3, MTARC1, SDR39U1, SRSF1, DENND1C, BPHL, ABITRAM, RHOT2, RPS24, NDUFA5, ABCF3, CKAP2, UMPS, CTPS1, CYFIP1, CINP, RNASEH2B, CAVIN2, SERF1A, ITGAL, RPS15A, RPS17, LYRM1,
TUBA1A, CUX2, ZNF529, PAK1IP1, KDM1A, CS, DNAJC9, SCAP, SERPINH1, MLST8, LOC128966622, CIAPIN1, ATAD3A, AGPAT1, ATP5F1A, CHERP, SF1, PALS1, IVD, CLCC1, ACYP2, KIF23, SF3B3, BGLAP, ERAL1,
BCKDHB, ATP5F1D, NEMF, SELENOT, SEC23A, MAGOHB, ZNF274, COG2, RPL36A, NME7, ZNF207, PIERCE1, ZNF280B, ABT1, PRKX, GTPBP4, CETN3, GPN3, THAP10, SINHCAF, NPM1, RCL1, TSPYL4, SLC2A8, RPL9,
STARD13, CIB2, PCDHB11, UBA2, TIPIN, ACOT9, DROSHA, ARL17B, HSPBP1, RGS2, BOLA1, TUFM, NPR1, IMMT, MRPS17, LRRC40, GLO1, PRR7, PIGK, API5, DDX19A, DNM1, ALDOC, EIF2S1, NDUFAF3,
NUDC, RPL32, PLGRKT, CDKN3, TOMM40, SSBP1, CALCB, TSPYL1, TRIM14, CDC23, EXOSC2, MCM4, CRLF3, NREP, NPM3, RPS23, MBTPS2, TMEM160, MPHOSPH6, CRYGC, SEC61A2, HIGD1A, DNAJC8, TRAPPC13, PON2,
CNBP, TGFBR2, IRX5, CAV2, PRC1, ZWILCH, RIOX2, EXTL2, CHD3, GET1, DEPDC1, RRP1B, TFAP4, INPP5E, CKS1B, NDUFC2, PDF, ALDH1B1, FLRT3, NDUFA10, PALB2, LSM7, TOMM6, P3H4, TP53,
ANGPT1, HNRNPM, MLH1, UBE2M, CAPRIN1, MRM2, NUCKS1, TELO2, MRPL40, TUBGCP4, POLR3G, ZFYVE21, MRPS22, NSMCE4A, SELENOW, IFT25, SOSTDC1, PSME2, POLR2H, FBXL2, POLR2I, TYW2, PDCD2, RRP9, IFT52,
RPL27, OGFOD1, VWA1, LIN7C, EIF5B, RBX1, AP1B1, RET, ZNF544, CALCA, USP14, COA1, SPNS1, RPS4X, RPS27, P2RY14, MYL6B, RPL27A, MEMO1, HMGN2, TENT5A, DONSON, NTHL1, NDUFAB1, PI15,
PSMA1, SMAD5, EPM2AIP1, BEX3, FERMT1, UBB, COX6C, CD4, PPIC, MAP2K4, CZIB, CFAP298, ASPM, PDCD5, SS18L2, TACC3, GPN1, WDR43, DENND2D, RTRAF, GGCT, QTRT2, GUF1, ILF3, DUSP2,
ENGASE, ACP6, CPSF6, FARS2, NDN, KNOP1, MS4A6A, COPS7B, PHOSPHO2-KLHL23, MAT2B, ADORA2B, CHSY1, PUS7L, MPZL1, IREB2, NUP43, CDC40, UPK3B, GABRR2, TPX2, P2RY2, CBX5, USP39, NOC3L, SRRM5
